BRD-K85659077
Homo sapiens, Harmonizome dataset LINCS L1000 CMAP Chemical Perturbation Consensus Signatures

Set type: small molecule perturbation
Association: gene-small molecule associations by differential expression of gene following small molecule perturbation
Measurement: gene expression by L1000 assay

Increased expression (201):
CRKL MAPK1 MAPK10 TERF2IP ZCCHC2 KIF4A IL1RAP ERCC6L MGAT4A FGD6 HEXIM1 FYB1 TEX15 GABARAPL2 G3BP2 CASP9 COX8A RNGTT DCAF13 M6PR MYL4 CPE GRAMD1C WDR37 GNA11
SAFB2 GYPB UFD1 POLR2C CDC27 C1QB TRIM23 GABRB1 CYTH1 ADORA3 UBR7 PSMC2 SLC25A36 SATB1 DIP2C NECAP1 SNX3 DBF4 SRRD DPF3 CHUK DBR1 DRC9 RHCE PTTG1
AGO3 MAP1LC3B SYNCRIP SHQ1 NFS1 ATP1B2 NKRF ATG16L1 SNIP1 BLM KIF20B ISCA1 HHEX KAT2B SH3BGRL EOLA2 TRIM24 MGST3 SLC25A40 C1orf54 CREG1 ANKRD49 TLR1 G6PC2 TENT5A
TTI2 USP18 NEMP1 IFT27 SOCS6 CROCCP2 TSPAN7 UBR2 MFSD1 CSTF2 CXCL10 TPCN1 JUP CAMP NEU3 TREM2 FIG4 MRPL40 SLCO2B1 HMGN5 A2M NR3C2 DHX29 RP2 ATG4A
ABHD5 UBAC1 PSMD12 ZBTB1 SPRING1 GZMK CTSG ADGRL4 IDH1 TRIM52 MPC1 IL10RA SHROOM2 PLCH1 MYL1 RANBP10 EOLA1 PRPS1 HADHB NPL PLEKHB2 HCRTR2 KARS1 CCDC15 DDO
USP9X MKLN1 SLAMF8 SNTB2 CIITA MED17 CD164 RINT1 RNF11 TMEM51 COL8A2 XYLT1 USP15 PPP2R5E NDUFA1 CSF1R SLC1A1 PRKACG FNBP1L CXCL9 ACTR3B GPRASP1 TOPORS MS4A4A CYLD
TRPA1 CNOT1 AMD1 RHD IAPP DNAH9 ZFC3H1 CDCA8 CCL5 NUDT7 ARSB PKDREJ PARP8 PIKFYVE HSF2 ANKMY2 COX6A1 TBC1D15 SOCS1 TTK CCNT1 CTSK VPS26C PRP4K MS4A6A
CAMK2B FXR1 BIRC2 RNASE3 XK ATP5MJ GRIA4 SMG8 EMC3 ZNF10 CLIC2 GTF2E2 SLC35A2 MRNIP TGFBR1 CYSLTR2 ABCB7 HLA-DQA1 LINC02249 CCL14 POLB FBXO3 ORC3 MSR1 ETF1
SLCO1C1

Decreased expression (226):
RBM6, EPS8L2, MEST, PLXNB1, SIGMAR1, SLC35C1, GPAA1, DMC1, PGGHG, MYBBP1A, DKK4, PRPF31, SLAMF7, PHACTR4, PLEKHA6, LILRA1, CYP2D7, PTK6, S100A2, SDC1, DHX34, ANGPTL8, PSMC3, DAPP1, MAL,
OGFOD3, SETDB1, TRIP10, IL4, POMT2, GTF3C5, AVEN, ENTPD6, VGLL3, CLASRP, SEMA3B, AGPAT2, ARTN, HCG9, TTPAL, LILRB3, TCP11L1, ARHGAP1, INO80B, GJA5, COG4, LRFN3, THEM6, NDST1, SLC35H1,
EEF1D, ALPP, CETN3, TRO, PMS2P4, AMIGO2, ZNF324B, FMNL1, CTCF, MMP24, RNF126P1, PODNL1, PRRG3, SPOUT1, PEX5L, SERPINE1, FAAP100, APOBEC3F, MICALL1, PTPRU, GDF10, SEMA3C, MPDU1, F7, KCNK15,
IRF4, IDUA, PEX10, POLR3C, IGF1R, DNAJC17, IL10, CTSD, CBX2, SCRIB, PKP3, UTS2, FEZF2, CSTPP1, PEA15, THOC6, SSTR4, SEH1L, F12, KLC2, SLC34A2, SERPINA10, ST3GAL2, CFHR5, MSLN,
PHF24, WDR43, SBNO2, CES1, LOXL1, NSD1, LILRB2, DNAJB5, APOBEC3A, MUC4, FHL2, EDC3, FFAR2, SUPT20H, CACFD1, SMYD5, MUC16, ERF, MUC1, EMX1, PACS1, ITGB8, RARG, PDXK, ITPR3,
GPR161, C14orf93, TGM1, DOCK6, TNNT1, CENPB, CBLC, SRSF6, INHBB, TRIP6, CCDC40, PCNX1, PTGES2, GFRA1, SMG9, WARS2, SLC22A7, ALPL, THBS1, CLN6, LRRC3, C1orf56, S1PR4, FN3K, CNOT3,
P3H3, CD19, JADE2, GANAB, NAT9, IL2, NBR2, GSDMD, PCSK6, PTGER1, STX11, KCNQ4, CASKIN2, TGFBI, CYTH3, IL13, ARHGEF11, TOP6BL, B4GALT2, CATSPERZ, LAX1, PSD4, GSDME, MYO19, PIDD1,
POU3F3, NCS1, TPRA1, KPNB1, SOX12, CEACAM5, FAAP24, AANAT, SLC4A2, ARFRP1, TSPAN3, PKN1, TP73, SH3GLB2, RGS11, WNT5B, RAB40C, RMND5B, KLK10, NECTIN1, ADGRG1, SP140, CDIP1, OSBPL7, SLC38A12,
KLK8, FUT1, PYGB, FASN, UPB1, CYREN, DBN1, POLM, CLUL1, NEK3, ATN1, PAX1, PSMD5, PDLIM2, B4GALT7, SLPI, RGS14, PAOX, RCC1, TGM5, SMARCC1, DSG3, SENP3, SOX4, PADI3,
DAGLA
